Gene set: Brg1 Embryonic stem cells Deletion GSE45446
Species: Mus musculus
Database: Enrichr library RNA-Seq Disease Gene and Drug Signatures from GEO
Study: GSE45446
Set type: genes differentially expressed between conditions of a GEO RNA-seq study
Resource: http://www.ncbi.nlm.nih.gov/geo/

Up-regulated or higher (499):
Aars1, Abcd4, Abcg2, Abhd4, Abl2, Ablim1, AC149090, Acin1, Acly, Acsl3, Adam17, Add1, Adgrl1, Adh5, Adprh, Aen, Afdn, Aff4, Ago1, Ahctf1, Ahnak, Ahnak2, Aldh4a1, Aldh7a1, Als2,
Amfr, Ankrd17, Apaf1, Apc, Aqr, Arap2, Arhgap35, Arid1a, Arid1b, Arid2, Arid3b, Atp5f1a, Atp6v0d1, Atp6v1b2, Atrx, Atxn2l, Bag6, Bahcc1, Baz2a, Bcl2l1, Bcr, Bex1, Bptf, Brd2, Btg2,
Cad, Cald1, Calm1, Calm2, Cask, Casp3, Ccn1, Ccnd2, Ccnd3, Ccng1, Cct2, Cct3, Cct4, Cct5, Cct7, Cct8, Cd164, Cdc34, Cdc42bpg, Cdh1, Cdh3, Cdkn1a, Cdon, Cds2, Cenpf,
Cep120, Cep170b, Cep250, Chd1, Chd3, Cic, Clcn3, Cldn4, Clic1, Clip1, Cox4i1, Crip2, Crot, Ctdsp2, Ctnna1, Ctnnd1, Ctsb, Ctsd, Ctxn1, Cul7, Cwc22, Cxxc5, Cyb5a, Dag1, Dapk1,
Dcaf4, Dctd, Dctn1, Ddb1, Ddit4, Ddr1, Ddx1, Ddx17, Ddx3x, Dennd2c, Dhx30, Dnmt3b, Dock9, Dsp, Dst, Dusp4, Dusp6, Dync1h1, Eef1a1, Eef1b2, Eef1g, Eef2, Efnb2, Ei24, Eif1,
Eif3a, Eif3c, Eif3f, Eif3l, Eif4b, Eif5, Eif5b, Emb, Enc1, Ercc5, Esrp1, Ets1, Etv5, Exoc4, Exoc7, Ezr, Fads2, Fam168a, Fam168b, Fam169a, Washc2, Fat1, Fbxl14, Fdps, Fem1b,
Fgf8, Fkbp9, Foxo3, Foxo4, Frzb, Fst, Fzd7, Gab1, Gars1, Gart, Gcn1, Get3, Gigyf2, Gja1, Glrx3, Glud1, Gm10052, Gm10275, Gm10288, Gm12918, Gm15427, Gm15500, Gm17131, Gm28437, Gm42927,
Gm4366, Gm4735, Rps7-ps3, Gm9794, Gnas, Golgb1, Greb1l, Grik3, Gss, Gtse1, Has2, Hectd1, Helz, Herc1, Hey1, Hif1a, Hmgcr, Hmox1, Hnrnpa2b1, Hpcal1, Hsp90aa1, Hsp90ab1, Hspa4, Hspa8, Hspa9,
Hspe1, Ide, Ier5, Igf2bp1, Igf2r, Igfbp3, Il17rd, Ints3, Irf1, Irf2bpl, Isyna1, Itgb1, Itgb5, Itpr3, Jade1, Jag2, Jarid2, Jmjd1c, Kars1, Kat2a, Kdm4a, Kif1a, Kif1c, Kif20a, Kifc1,
Kmt2a, Krt18, Krt8, Lama5, Lamb1, Lamc1, Lamp1, Larp1, Lars2, Lasp1, Lbr, Lig1, Lin28b, Lrrn4, Lzts1, Lzts2, Macf1, Man2b1, Map3k20, Map3k9, Mapkapk3, Mcm2, Mcm3, Mcm5, Mdc1,
Mdm2, Mdn1, Med12, Mest, Mga, Mmp15, Mov10, Msh6, Msmo1, Msx1, Mtcl1, Mthfd1, Mvd, Mybbp1a, Mycbp2, Myh9, Myo18a, Myo9b, N4bp1, N4bp2, Nadk, Ncoa2, Ncoa3, Neo1, Nfatc3,
Nfe2l1, Nherf1, Nme2, Nomo1, Notch2, Notch3, Npc2, Npm3, Nr3c1, Nr6a1, Nudc, Nup188, Odc1, Oga, Ogt, Otud4, Pabpc1, Pacs2, Palm3, Pals2, Pam, Pcgf3, Pcm1, Pdia3, Pds5a,
Peg10, Perp, Phf23, Phf3, Phlda3, Piezo1, Pkdcc, Plec, Plekha8, Plekhf2, Plxna1, Plxnb2, Podxl, Polg, Pom121, Ppm1a, Prdx2, Prmt7, Prpf8, Prrc2a, Prrc2b, Psap, Psmd2, Psme2, Ptk7,
Ptms, Ptp4a1, Ptp4a2, Ptpn14, Pum2, Qars1, Rab11fip1, Rack1, Rad51, Rbbp7, Rgs12, Rhou, Rif1, Rnf213, Rnf44, Rock2, Rpl10a, Rpl10a-ps1, Rpl13a, Rpl14, Rpl15-ps3, Rpl17, Rpl18, Rpl18a, Rpl19, Rpl22,
Rpl23, Rpl23a, Rpl26, Rpl27a, Rpl28, Rpl28-ps1, Rpl3, Rpl31, Rpl32, Rpl34, Rpl35a, Rpl4, Rpl6, Rpl7, Rpl7a, Rpl8, Rpl9, Rplp0, Rplp1, Rplp2, Rps10, Rps12-ps3, Rps12l1, Rps14, Rps15,
Rps15a, Rps16, Rps17, Rps18, Rps19, Rps2, Rps20, Rps23-ps1, Rps24, Rps25, Rps27, Rps27a, Rps27l, Rps29, Rps3, Rps3a1, Rps4x, Rps5, Rps6, Rps7, Rps8, Rps9, Rpsa, Rpsa-ps10, Rreb1,
Rtn4, Sbno1, Scaf11, Scap, Sesn2, Setd2, Sf3b2, Sfrp1, Sgk1, Skil, Slc12a4, Slc16a1, Slc19a2, Slc20a1, Slc25a3, Slc2a3, Slc39a10, Slco5a1, Slf2, Smarcc1, Snrnp200, Soat1, Son, Sox4, Sp1,
Spred1, Sprr2a2, Spry2, Sqstm1, Ssrp1, St14, Stip1, Sulf2, Supt5, Susd6, Suv39h1, Suz12, Syndig1l, Syt7, Taok1, Tap1, Tapbp, T, Tceal8, Tcp1, Tenm3, Tet3, Thrap3, Tmem164, Tmem63b,
Tnfrsf10b, Tnks2, Tnpo2, Topbp1, Tor1aip2, Tpp1, Tpr, Tpt1, Tpt1-ps3, Trim28, Trmt1, Trp53inp1, Trrap, Tti1, Ttll4, Tut4, Ubb, Ubc, Ube2h, Ube4b, Ubr4, Ubr5, Ubtf, Unc5b, Usp24,
Usp34, Usp47, Usp9x, Utp20, Utrn, Vat1, Vim, Vps13c, Vps35, Vps36, Vps41, Vrtn, Wapl, Wdr35, Wnk1, Xpot, Yeats2, Zfp125, Zfp217, Zfp365, Zfyve26, Zmat3, Zfp106

Down-regulated or lower (498):
Pclaf Aacs Actb Actg1 Actn1 Adamts9 Adcy3 Adcyap1r1 Adgra3 Ago2 Agps Ahcy Aif1l Akap12 Akna Akr1b1 Aldoa Alpl Amd1 Amot Anapc5 Ankrd27 Anp32a Anp32e Anpep
Anxa11 Anxa6 Ap2m1 Apcdd1 Api5 Aplp2 Armcx2 Armcx4 Arrb1 Asap1 Asb4 Asxl3 Atp1a1 Atp1b2 Atp2b1 Atp5f1b Atp6v0a2 Atp8a1 Atp8b2 Auts2 Axin2 Basp1 Baz1a BC005537 Bcat1
Bcor Bend3 Bend4 Braf Brd4 Bzw2 Cachd1 Calr Capn6 Caprin1 Ca14 Cbx2 Cbx5 Ccdc134 Ccdc8 Ccni Cd24a Cd59b Cdc42ep4 Cdh11 Cdh2 Cdh4 Cdk2ap1 Cenpa Cfl1
Chd4 Chst15 Chst2 Chtf8 Ckap5 Ckb Clic4 Cmah Cnn2 Cnn3 Col13a1 Col23a1 Col27a1 Col4a1 Col4a2 Colec12 Cripto Cs Cse1l Ctnnb1 Ctsc Cux1 Cx3cl1 Cxcr4 Cyb5b
Cyfip1 Cyp26a1 Cyp51 Nopchap1 D430041D05Rik Dars1 Ddx5 Dennd2a Dhcr24 Dock11 Dpysl2 Dusp9 Dynll2 Efna3 Egflam Eif1ax Eif2b5 Eif4g1 Eif5a Elovl5 Elovl6 Eml4 Enah Eno1 Eomes
Epb41l3 Etv2 Evx1 Exoc3l Exoc6b F2r Far1 Farp1 Fasn Fbln1 Fbn1 Fbn2 Fgd5 Fgf10 Fgf3 Fgfr1 Fhl1 Fkbp1a Fkbp3 Fkbp4 Flna Flnb Flnc Fn1 Foxq1
Frmd4a Fscn1 Fstl1 Fth1 G3bp1 G3bp2 Gabpb2 Gapdh Gata4 Gatad2a Gdi2 Gfpt2 Glipr2 Glul Gm10076 Gm10123 Gm12346 Gm13237 Gm21596 Gm4617 Gm4631 Ahcyl Gm5537 Gm7336 Gm8355
Gmfb Gmps Gna12 Gnai3 Got1 Got2 Gpc1 Greb1 Gsc Gsta4 H2ax H3f3b Hdgf Hdlbp Heg1 Hes1 Hipk2 Hk2 Hmga1 Hmga2 Hmgb1 Hmgb2 Hmgcs1 Hmgn1 Hmgn2
Hnrnpa1 Hnrnpa3 Hnrnpab Hnrnpdl Hnrnph2 Hsp90b1 Hspa5 Hspd1 Hspg2 Hsph1 Hunk Huwe1 Ifitm1 Ifitm2 Igdcc3 Igf2bp2 Igfbp4 Igsf3 Ipo5 Iqgap1 Itga5 Itsn1 Ivns1abp Jpt2 Kalrn
Kcnc1 Kdr Kirrel1 Klhl6 Kpnb1 L1cam Lama1 Lap3 Ldha Lhx1 Lin28a Lmnb1 Lmo1 Lmo2 Lmo7 Lpcat1 Lratd2 Lrp1 Lrrc59 Luzp1 Maged1 Magi3 Man2a1 Map4 Map4k4
Mapk1ip1l Mapre1 Mapre2 Marcks Mcm4 Mcm6 Mdk Med4 Mesp1 Mex3a Mif Mixl1 Mki67 Mlec Mlxip Mmp14 Mmp2 Mogat2 Mpdz Mrc2 Msn mt-Atp6 mt-Co1 mt-Co2 mt-Co3
mt-Cytb mt-Nd1 mt-Nd2 mt-Nd4 mt-Nd4l mt-Nd5 mt-Nd6 Mycl Myh10 Myl6 Nap1l1 Nasp Nav1 Nedd4 Nfatc1 Nfe2l2 Nid2 Nin Ninl Nkd1 Notch1 Nrp1 Nrp2 Nt5dc2 Nucb1
Nucleolin Nudt4 Nxph4 Nynrin Oat Ogdh Olfm1 Otx2 Oxct1 Padi3 Paics Papss1 Parvb Pbx1 Pcbp2 Pcbp4 Pcdh18 Pcdh19 Pcdhgc3 Pcsk5 Pdgfra Pdgfrb Pdha1 Pdia6 Pdlim3
Pdzd8 Peg3 Pfkl Pgam1 Pgd Phgdh Phlda2 Phldb2 Pip4k2a Pitrm1 Pkm Pkp4 Plcg1 Plk1 Plxna4 Plxnd1 Polr2a Ppfibp1 Ppia Ppic Ppm1g Ppp1cc Ppp2r1b Prdx1 Prdx6
Prkd1 Prrc2c Prtg Psat1 Psip1 Psme4 Ptges3 Ptgfrn Pth1r Ptma Ptov1 Ptpn1 Ptpn13 Ptprj Pxdn Rab6a Rad21 Radil Rai1 Ralgps2 Rasgrp3 Rbfox2 Rbm10 Rbms1 Rcc2
Rcn1 Rdh11 Reck Ret Rgs5 Rnd3 Robo1 Rpl10-ps3 Rpl23a-ps3 Rps6ka2 Rragd Rrm1 Rrm2 Rrp1b S100a10 Sall1 Sall4 Scd2 Sec63 Serpinh1 Set Sfpq Sh3pxd2a Sh3rf1 Shmt2
Sik1 Sipa1l2 Slc16a3 Slc22a23 Slc25a10 Slc25a13 Slc25a39 Slc25a4 Slc38a4 Slc6a6 Slc7a6 Smad1 Smarca4 Smarca5 Sms Smyd2 Snai1 Sod1 Sort1 Sparc Spata13 Sptan1 Sptbn1 Srcap Srebf2
Srpk1 Srsf3 Ssbp3 Ssr3 St6galnac4 Stmn1 Ston2 Stox2 Sumo2 Syncrip Tardbp Tbc1d9 Tbx3 Tead2 Tenm4 Tes Tfrc Tgfb1i1 Thap12 Tkt Tle3 Tmem97 Tmsb10 Tnks Top2a
Tpi1 Tpm4 Trib2 Trim59 Trim71 Tro Tsc22d1 Tspan3 Tspan6 Tuba1a Tuba1b Tuba1c Tubb5 Tubb2b Txndc5 Txnrd1 Ubap2 Ube2c Ubr7 Uhrf1 Usp22 Vamp3 Vars1 Vcan Vcl
Vldlr Wdr6 Wls Wnt2 Wnt2b Wnt3 Xpo1 Ywhab Ywhae Ywhaq Ywhaz Zc3hav1 Zcchc12 Zcchc24 Zdbf2 Zeb2 Zfp532 Zfp57 Zfp703 Zmiz1 Zmynd8 Zwint Zyg11b
